# KLHDC7B

Organism: Homo sapiens
Source: Harmonizome dataset LINCS L1000 CMAP CRISPR Knockout Consensus Signatures
Set type: gene perturbation
Association: gene-gene associations by differential expression of gene A following perturbation of gene B
Measurement: gene expression by L1000 assay

kelch domain containing 7B.  (NCBI Entrez Gene Database, 113730)

Increased expression (249):
ALCAM, WDR7, ATP6V1D, PRPF4, XIC, SYT1, RRAGD, ADO, ZMAT3, BIK, NARS1, PRKCA, SLC12A2, RRS1, NTRK2, KLK10, PTGS2, KLK11, MFAP3L, DDAH1, MYB, RBM34, ALDH5A1, RELB, TRIB3,
TXLNA, MT1X, MICAL2, HSPA1A, GLOD4, MAP1A, PCP4, SULF1, TM9SF3, CDKN1A, TAPBP, PHF20, FOSB, RCAN1, ETHE1, RHCG, CD9, NFAT5, ARL4A, TPP1, IGFBP2, WDTC1, AKAP8L, METRN, CALB1,
AKAP8, CRIP1, CYP27B1, SERINC5, CSRP1, SMAD2, AZU1, BAMBI, GUSBP3, JUNB, PKP4, ELMO1, LCN2, PON2, ZBED2, PSMD5, TERF2, CEMIP, BMP4, GOLGA8A, GAPDH, MAMLD1, RAB5B, TXNL1, SMG7,
CLEC11A, TPM2, SOCS2, BGN, PLAUR, PNMA8A, PRAME, SLC7A8, BBLN, OGDHL, CREB3L2, MCM3AP, KLHL24, OXTR, CDH2, ECM1, UBE2H, KLK6, SOX9, IRS2, SPRR3, LAMP1, TNFRSF21, TIPARP, SCG5,
IGF2BP2, OGA, UCHL1, COBL, H2BC5, WT1, ZNF652, ENTPD4, PLCB1, MUC5B, ARHGEF3, HECTD3, MBD1, ATP8B1, DVL3, COPG1, UQCRH, DROSHA, MAOB, KLK13, HSPH1, LMCD1, PLEKHB2, EGR1, PEG10,
GATAD2A, VGLL4, HMGCS1, SECISBP2L, LIF, LARP6, ATXN1, ATF7IP, ABCC4, SPR, NPAS2, PLCB4, RAB8A, DNAJC7, BASP1, LAMC2, TRIP12, MAP4K4, F5, SIGLEC15, RTCA, FXR1, HOXC6, NDRG3, CTSD,
SUSD4, TTC19, POMZP3, ATF5, CNOT4, CYFIP2, BCL2L1, SLC18A1, GABARAPL1, LRP4, GMPS, BSPRY, CCL18, TRIM8, H2BC12, ANO1, DCX, MED13L, EIF2S3, DNM3, RAD23B, CHRM3, RAB11FIP1, MYRF, LTBP2,
VPS4B, MYCN, KBTBD11, RAB29, PLEKHA5, PCLO, WSB2, DNAJB1, CA8, SLC2A6, AGO3, ZCCHC2, PSAP, MSLN, DCAF8, NCALD, SERTAD2, TSLIG3A, SULT1C2, SLC24A3, ZNF430, NIPSNAP1, PIGZ, KLHL21, SLC48A1,
CXCL5, MN1, GPNMB, SHOC2, IGFBP5, HERC2, GPR137B, DUSP7, HOXC10, NCOA1, PBXIP1, SPATA2L, GRB7, RGS3, GFI1, GRN, SNX11, CCL22, R3HDM4, YPEL5, HIRA, RNF125, AKT3, SPOCK1, ESR1,
SEPHS2, CTPS1, NSF, OPTN, AREG, MAGEA3, LRRC37A3, NPIPB3, SLC36A1, GPATCH2, MYOF, MAZ, NMT1, CELSR2, GREM1, BMP7, ZEB2, BPIFA1, SFXN3, PPP3CA, ZYX, DPYSL2, CCDC6, CDC42BPA

Decreased expression (250):
RPS4Y1, CXCL14, LGALS13, ADH1B, TFPI, CLEC2B, C3, HOPX, SELENOP, IFI44L, CXCL9, ABCA8, HNMT, CASP1, GPX3, IDO1, GBP1, SERPINF1, LGR4, GPR37, TNFSF10, CPM, PRDX2, ITGA6, TIMP3,
DSP, IGFBP1, PLK1, TSPAN13, LPAR6, CD40, GPC3, LYN, EPCAM, PLA2G2A, LOX, NELL1, SEPTIN10, POLR2D, RNASE1, SERPINA3, PLPP3, CAV1, SOWAHC, SAMSN1, GZMA, LTF, SIVA1, GATM, CD36,
APOBEC3G, CDH1, ALDOA, RPA3, NDUFB6, PLOD2, KRT19, APOA2, SERPING1, MS4A6A, IFITM3, SLC43A3, HMGB2, BST2, NPM3, S100A2, LCP1, HPGD, PLEKHF2, SKAP2, MECOM, TSPAN4, MS4A4A, SNAI2, CCL19,
SPARCL1, FABP4, CD69, F2RL1, CXADR, CXCL10, SRSF7, PRDX4, LAPTM4B, ASPH, SNX10, GZMK, PLIN2, PSMD10, PERP, LGALS1, CD48, ADIPOQ, SDC2, HAMP, CTSC, IRF8, MPZL2, PLIN1, CILP,
IFITM1, IFI44, FCGBP, CD300A, CXCL11, MOXD1, DDX60, SMPDL3A, UGT2B28, RARRES2, IFIT1, TMT1A, AGT, ELOVL2, POLE2, ACKR3, TMED7, AZGP1, CPVL, AKR1C2, NINJ2, CEACAM1, RAB20, RSAD2, CA2,
SERPIND1, FSTL1, CNTN1, PLAT, GPR65, WWTR1, CLEC7A, THBS1, PTTG1, NUDT9, CD164, BTBD3, FBLN1, PPARG, CDKN1C, MEOX2, SMARCA1, PLAAT4, CNPY3, DNAJA3, FST, ANXA3, PON3, PER3, CDH3,
SUB1, RPS5, MDFIC, PRELID3B, YBX3, C1QA, LDHA, FXYD6, FZD6, APOA1, CPE, MAOA, FAM13A, IL33, PTGIS, BCHE, TMEM45A, NUSAP1, STOM, TMEM230, ADH1C, AXL, HHEX, ARHGDIB, CD14,
CYP2J2, PTPRC, SNRPB, PLXNC1, WASHC4, TGFB1, CCL8, AOX1, APOB, GNAS, AGR2, EMP2, SRPX, GSTA1, AFP, ORM1, FXYD1, GABRP, TMEM14B, PAICS, TRMT11, PLSCR1, EFEMP1, NPTX2, TMEM176B,
DCK, INSM1, RPS14P3, AMBP, CFI, NID1, FCGRT, OASL, PMP22, TRMT5, MTA1, DYNLT1, PSMA7, SPINK4, GTF2A2, MFAP2, SNX7, RNASE6, CD59, CNBP, CD302, TMEM126B, FRS2, FPR3, RBMS1,
ANG, SDC1, SAR1B, THAP12, HEY1, CD53, CRYZ, RRAGA, ITPR3, RSL24D1, PSMA1, MAN2A1, RBM3, FAM3C, HPRT1, DEPDC1, TGFBR2, AKR1C1, PIR, FZD5, C7, XAF1, TSPAN6, S100A9, PRKAR2B

Link: https://ncbi.nlm.nih.gov/gene/113730
